Organism: Homo sapiens
Source: Enrichr library Sciplex Drug Perturbation Signatures 2025
Set type: genes differentially expressed after treatment with a drug or compound
Resource: https://jaspar.elixir.no/

Up-regulated or higher (498):
CDPF1 STOX2 PLEKHH2 CNNM1 ZNF516 CDH15 DFFA NF2 RNF19A SMAD5 IGF1R PPM1K KIZ FOXO3 MECOM TRAPPC1 TANC2 FBXO34 KRT10 DIAPH2 TC2N SPATS2 BMP7 SLC4A7 FGGY
ATF7IP PRKCH MAN1A1 AQP3 STK38 EEIG1 CLSTN1 ARHGAP32 MTHFD1L ZFYVE16 PAPSS2 FBXO28 SLC25A25 CBL KRT19 SOX4 NES TM9SF4 ZNF250 SMG7 HIF1A SPIRE1 ARHGAP17 TAOK1 PBX1
PKD1 BACE2 DENND2C NCAPG NFIA HEATR5B FKBP5 AKAP13 DPM1 THRB GAREM1 B4GALT5 KANSL3 ZNF644 MUSK TTPAL JAK2 CBX1 GLCCI1 XIAP CRCP RPS6KA2 SHTN1 PPFIA1 NIPBL
DNAAF9 ATG16L2 TRPS1 KIF5C ACP6 CDC42BPA PCNX2 ERRFI1 FBXO21 MICU1 ATP2B4 CD99L2 ZNF280C FLNA PRR11 S100A10 CALM2 KIAA1217 SNTB1 KCNMA1 CAMK1D CEP128 RNFT2 MYH9 CIB1
NEK1 EEFSEC PLEKHF2 RAB3B AFAP1 TCF3 CD2AP CTSB COL4A5 FDFT1 GPR173 FMNL2 SLC26A2 BICD1 HECW2 YTHDF1 SAMD9 NAA35 LIMA1 KPNA4 SREBF1 DOCK3 DNAJC3 MAP3K20 ARIH2
UIMC1 LAMA5 ST3GAL1 ID3 THEM4 NOVA1 DOCK10 TNFAIP8 TNFRSF11B CLMN FILIP1L FGF13 ENTPD5 KRT8 KLHL5 LURAP1L TNFRSF21 MAML2 MAPK6 XPO6 CDC42SE1 SYNRG PLEKHG3 RNF24 TMEM40
ADGRV1 EGR1 CLPB RNF138 ADAM22 TTC28 L2HGDH CDK17 KCNK6 IRS1 SPTSSA IQCB1 CREB3L1 UNC13B ZNF618 BASP1 ABCC3 TBL1XR1 MGLL PRKG1 CAPN8 BCAS1 MMP12 KIDINS220 HEXB
SSB B4GALT1 ZNF462 CCND3 WWP1 PLIN3 GNA12 BIN3 ZMYND8 PTGR1 SLC38A2 NHSL1 HMCN1 TOX2 PRKD3 SPTLC2 XPR1 SP100 BAIAP2L1 PTPRK PPP4R3A BMERB1 DAD1 CARMIL1 EIF2AK4
PCGF6 RPS6KA5 COL5A1 APOLD1 POTEF ELL2 PPP6R2 ERP44 S100A14 VAT1L SYTL2 CHST11 KLHL29 PEAK1 ATG12 SLC9A1 ADAM10 OTUD7B IL1RAPL2 BCL2L13 PHF20 RIDA ACVR1B SLC9A7 LGALS3BP
JPT1 ARHGAP12 HLA-A ILRUN CCDC125 GDPD1 ITGA5 ERBB4 KPNA2 NAV1 SYNJ2BP NBPF15 ARID5B INPP4B MAP4K5 KIF5B INHBB SERPINA5 TANK MARCHF10 TRIM4 CKAP5 DSG2 ACTN4 KIAA0586
MAP4K4 STMN1 LGALS3 ABCC1 RREB1 LYPD6B ADGRG6 MAP1B MIPOL1 WDR89 UBQLN1 KCTD18 RASSF3 TEX14 SLC2A14 TUBB4B RAB8B CEMIP2 PRKCSH ZFAND3 DOCK5 TEX9 TXNRD1 PEX7 KRT18
SHOC2 PRELID2 FCHSD2 NBPF19 RBM47 BCOR TIAM1 HSPG2 CSNK2A2 DHRS2 AUTS2 ENPP1 STAT1 MTREX FNDC3B UBE2H MCM9 ACSF2 SOX13 RALGAPA2 VMP1 WASL NMNAT2 MAP3K9 STK10
YARS1 TRAPPC9 SCAPER DENND6A NAA20 DIPK1A IGSF1 ZNF217 DOC2A TSPAN5 CNN2 SP140L MT2A GNL1 SHC1 HERC4 CDYL MTSS1 KDM5B RASGEF1B CEP170 RAB31 PTPDC1 ITPR3 TACSTD2
KRT80 FBXL7 RASGRP1 ARL6IP1 ST14 ANKRD17 TSC22D2 MCC DHDDS ABLIM1 MLLT3 SEMA3B UBL3 TSPAN15 CADPS2 SCMH1 PTBP1 SERPINE1 EPPK1 SPTBN1 DST TFRC LPIN1 PCED1B KMT2E
BTBD9 RAP1B RNF149 MSH3 DNAH14 MAPK10 HIPK2 LAMC1 CENPF UBR1 RORA PPM1E BRCA2 MYH14 SUCO HOMER1 USP9X BRWD3 TMEM135 ZBTB46 ERI3 SCD KIAA0513 KLHL28 DSCAM
PRICKLE2 TUBA1A NT5C2 PRSS23 SMG1 NAV2 NBEA HSPB1 PKN1 SMAD3 ARHGEF7 TMTC1 TRAPPC10 KIF2C GPR143 CECR2 RHPN2 IDS RYBP GOLM1 TPD52 MYADM SLC16A10 GALK1 CORO2A
STK17A EML4 TRIM11 WWOX RERE TNIK SAMD12 SLC11A2 PPL IGFBP2 SLC2A6 TK1 CCN5 ZNF316 PTP4A2 FYCO1 ITGA3 RIMS2 RAPH1 SERPINA3 AFF1 RIOK3 DRAM1 NHS PADI3
RAB29 PLD3 AGO4 FAM168B PALLD HSH2D RDH11 PSD3 MORF4L2 ITGAV PTPN12 RETREG1 CMBL RBMS1 DDAH1 TRIM2 KYNU LITAF CKS2 CYRIB GNS LMTK3 CACNB4 NT5DC1 MSMO1
NCOA3 ERC2 PARP14 ARHGEF3 CYFIP2 CHMP2B FBXO31 ASPM NPRL3 TUBA1C AP4E1 HIP1 MRC2 ZFPL1 SNX29 CLU IGF2BP2 ZFP36L2 NPTXR PGK1 NAP1L1 SLC2A13 IER3 UQCRC2 FOXN3
RAB7A UGCG MAPK8 CAMTA1 EYA3 SBF2 ATXN1 NME7 KTN1 TLN2 ENAH OSBPL6 FMNL3 CYP24A1 TPT1 MORC3 PDLIM5 PKIA HDAC8 KRT81 HPCAL1 STX6 COX7C

Down-regulated or lower (499):
ABL1, ADAMTS19, ADAR, ADCY1, ADIPOR2, ADNP, AGAP1, AGO2, AK1, AKAP9, ALCAM, ALG8, ANAPC5, ANKIB1, ANKRD11, ANKRD28, APOD, APPBP2, APRT, ARID1A, ARID1B, ARID2, ARID4A, ARL15, ASH1L,
ATAD2, ATP5F1E, ATP5MF, ATP5MJ, ATP8B1, ATP9A, ATRX, ATXN2, ATXN7L1, ATXN7L3B, BAZ1A, BCAS3, BCAS4, BCL2, BCL2L1, BDP1, BIRC6, BMPR1A, BMPR2, BPTF, BRCA1, BRI3BP, BRIP1, BRWD1, BSG,
BTBD7, CACNG4, CALCR, CAMKMT, CANX, CAPNS1, CBFA2T2, CBX5, CCAR1, CCDC170, CCND1, CCNI, CCSER1, CD63, CD81, CDC42BPB, CDK12, CDK13, CDK5RAP2, CELF1, CELSR2, CENPP, CERS2, CFAP44, CHEK2,
CHLSN, CLDN3, CLSTN2, CLTC, CNKSR3, COA1, COMMD10, COPE, COX6C, COX8A, CPA6, CREBBP, CRIP2, CSDE1, CSE1L, CST3, CTDSPL2, CXXC5, DAAM1, DCAF7, DCDC2, DCP2, DDB2, DDX46, DDX6,
DGKH, DHCR7, DIAPH3, DICER1, DLGAP3, DNAJC5, DPH6, DPP8, DYNC1H1, ECPAS, EEF2, EHBP1, EIF3B, EIF4B, EIF4G1, EIF4G3, EIF5B, ELAPOR1, ELOF1, ELP2, EMP2, ENO1, ENOSF1, ENSA, EPC2,
EPHA7, EPS15L1, ERBB3, ESR1, ESYT1, EVL, EXOC4, EXT1, EZR, FAF1, FAF2, FANCA, FAU, FBP1, FBXL20, FGF12, FNBP4, FOXP1, FREM2, FTSJ3, FUT8, FXYD3, GAN, GAPDH, GATA3,
GATAD2B, GDI2, GFRA1, GGA2, GLG1, GLYR1, GNB1, GNPDA1, GOLGA2, GOLGA4, GOLGB1, GPATCH8, GPC6, GRB2, GRN, GSE1, HACD2, HDGF, HDGFL3, HDLBP, HEATR6, HELZ, HIVEP3, HM13, HMGB1,
HNRNPA1, HNRNPF, HNRNPU, HNRNPUL1, HS6ST3, HSP90AA1, HSP90AB1, HSP90B1, HSPA8, HSPA9, IFI27, IFI6, INSR, IQGAP1, ITCH, ITPRID2, JARID2, KANSL1, KAT6B, KDM2A, KDM2B, KDM3B, KIAA0319L, KIAA1671, KIF21A,
KMT2A, KPNB1, LARGE1, LARP1, LCOR, LDLRAD4, LLGL2, LMBR1, LOC112694756, LONRF2, LRBA, LRCH3, LRIF1, LRP1B, LRRFIP2, MACROD2, MALRD1, MAML3, MAN2A1, MAP3K1, MAP3K3, MAP4K3, MAPKAP1, MARCHF6, MARK3,
MAST4, MCCC2, MCM4, MED13, METTL16, MGMT, MLPH, MROH1, MRPL13, MSI2, MTG2, MYO5C, MYO9A, MYOF, NAA25, NARS2, NCOA1, NCOA2, NCOR1, NECAB1, NFAT5, NFATC2IP, NFIB, NFX1, NHP2,
NMD3, NOTCH3, NPAS3, NPDC1, NPEPPS, NPNT, NR2F2, NRCAM, NRF1, NRIP1, NRP1, NSD2, NUCKS1, NUP107, NUP160, NXNL2, OGA, OLA1, P4HB, PA2G4, PAFAH1B1, PAN3, PARD6B, PATJ, PBRM1,
PBX3, PCNT, PDIA6, PFN1, PHC3, PHTF2, PIEZO1, PIK3CB, PIK3R1, PITPNC1, PKM, PKN2, PKP4, PLCB1, PLXDC2, PMEPA1, POLA1, PPDPF, PPIB, PPM1B, PPM1D, PPM1G, PPM1H, PPP1R12A, PPP1R13B,
PPP2R5E, PPP6R3, PRKAR1B, PRKCE, PRKDC, PRKRIP1, PRLR, PSMC5, PSMD6, PSMD8, PTEN, PTPRF, PUM2, PUS7, QRICH1, R3HDM2, RAB11FIP3, RAB22A, RABEP1, RABEP2, RACK1, RAD23A, RAD51B, RAPGEF1, RASSF8,
RBM26, RBM6, RBMX, REV3L, RHOBTB3, RNASE3, RNF168, RPL10A, RPL12, RPL13A, RPL15, RPL18, RPL21, RPL28, RPL3, RPL30, RPL35, RPL6, RPL7A, RPLP0, RPLP1, RPN1, RPRD2, RPS19, RPS2,
RPS21, RPS29, RPS3, RPS5, RPS6KB1, RPS7, RPS8, RPS9, RSRC1, SBNO1, SCAF11, SCAMP3, SCUBE2, SDK1, SEC11A, SENP6, SERF2, SERINC3, SERINC5, SET, SETD2, SETD5, SETX, SF3B2, SFPQ,
SFXN2, SH3BP5, SHANK2, SHISA9, SIDT1, SIPA1L1, SIPA1L3, SKA2, SLC24A3, SLC25A1, SLC25A2, SLC25A5, SLC39A6, SLC6A4, SLC7A2, SMARCC1, SMC4, SMG6, SMYD3, SND1, SNTB2, SNX14, SOS1, SPDEF, SPICE1,
SPIDR, SPOP, SPPL3, SPTSSB, SQLE, SRGAP1, SRRM2, SRSF4, SSR2, STAG2, STC2, STK24, STRN3, STX16, SULF2, SUMF1, SUMO2, SYAP1, SYT1, TACC1, TAF3, TAOK3, TAPBP, TASOR2, TBC1D5,
TBC1D9, TCF12, TESK2, TET2, TFF1, THRAP3, THSD4, TJP1, TLK2, TM9SF2, TMBIM6, TMCC1, TMEM150C, TMEM164, TMEM178B, TMEM245, TMPO, TMTC2, TNPO3, TNRC18, TOM1L2, TP53, TPBG, TPD52L1, TPI1,
TPR, TRIM33, TRIO, TRIP11, TRIP12, TRPM7, TTC3, TTLL10, TUBA1B, U2SURP, UBA1, UBA2, UBA52, UBC, UBE3C, UBE4B, UBN1, UBTF, UGDH, UNK, USP32, USP34, USP8, VPS13B, VPS45,
VPS72, WAPL, WDR20, WEE1, WNK1, WWC1, XBP1, XPO1, YWHAE, ZBTB35, ZBTB7A, ZCCHC7, ZER1, ZFHX3, ZFR, ZMYM2, ZMYND11, ZNF106, ZNF148, ZNF609, ZNF721, ZNF791, ZNRF1, ZSWIM5

Gene list: MCF7 TUCIDINOSTAT 10UM 24H
